# Mboat7 Clear Renal Ccrcc GSE131881 1

Organism: Homo sapiens
Source: Enrichr library RNAseq Automatic GEO Signatures Human
Set type: genes differentially expressed between conditions of a GEO RNA-seq study

Up-regulated or higher (250):
BTG2, TMEM79, RBMS3, MFAP3L, CTD-2623N2.3, RP11-552F3.12, CCDC174, CBLN3, AIMP2, CTC-359D24.3, RSPH9, LASP1NB, ZFP2, EFCAB10, ZBTB42, RP11-298I3.5, RMDN1, PPIL2, IRAK1BP1, PRPS1P2, IGSF6, NAA80, PAX9, PCDHB1, SYCP2L,
ZNF71, NAA38, GPR75, CTC-471F3.5, ZNF2, SRPX2, TCF7L2, ANKHD1-EIF4EBP3, TMEM109, RP13-33H18.1, PCDHB16, GEMIN6, BTN2A2, MMS22L, GLIPR2, POM121B, AC090498.1, KLHL33, VEGFA, EIF2B4, MED12L, FAM89B, FAM24B, CFAP92, RP5-850E9.3,
MFSD11, CEP85, SENP1, TRAPPC9, ANO7L1, SGK1, KIF24, TUBBP5, PRTG, FAM90A1, ERLN, DLK2, TRMT10B, ISG20, SLC25A20, XYLB, KCNRG, LRRC69, RP5-994D16.11, SCG3, FANCC, NDUFV3, CHURC1-FNTB, MAGEE1, ANKRD20A19P,
RP11-977G19.10, C21orf91, ECD, FAM86MP, RAD17, TRMT6, IKZF1, SCAMP5, SULT1A4, BMS1P8, LRP5L, NDST2, PCMT1, GPATCH8, MIEF1, DPAGT1, SLC35A2, AP000275.65, BTN2A3P, CAPS2, RP11-717K11.2, TRAPPC14, KIAA0408, ZSCAN22, BNIP3P17,
TRPC1, SELPLG, SNAI1, KLHDC8B, RP11-111H13.1, RP11-403I13.4, RP11-12J10.3, SLC19A2, ZNF551, TANGO2, RP11-61L23.2, ZNF430, PNPLA4, LRSAM1, CNTROB, TBX20, ANKFY1, GRK6, DTX3, ITPA, UPK3B, TAFA2, SPCS2P4, MAPKBP1, AP000580.1,
CCHCR1, ADSS1, ZNF440, CIAO2B, ZBTB5, AC084219.2, FSBP, LTO1, VPS37C, RP11-497H16.7, LINC00933, ZNF493, ZNF709, TLK2, RP1-199J3.5, CATSPER3, CD27, MUC3A, CNPY3, RASGRF1, DNM1P46, TOE1, DNAH2, ING5, SH2B1,
RIT1, ECHDC3, ZNF250, DALRD3, NSFP1, MEIS3P1, RP11-1280N14.3, ZNF75D, ZBTB47, RP11-366M4.11, KLHL18, B3GNT4, LHX4, PIP4K2C, ZCCHC3, PLG, COQ8B, GP1BA, DDX12P, PARS2, ZNF629, LMBRD1, RPAIN, CDRT4, RP11-474G23.1,
RP11-244H3.4, RP4-669L17.8, FRRS1L, RASGRP3, GPD1L, CTC-281F24.5, CCNC, CIART, PUS3, VWA5A, SLX1A, ZNF34, NTRK3, DDA1, ZNF239, AC013264.1, ZNF143, LIG3, SNHG32, ISG20L2, ULK4P3, MRO, CMC2, PCGF2, KIAA1586,
KIAA2012, IGFL4, TGIF2-RAB5IF, MISFA, KIAA0753, ZNF532, ADORA1, MAMSTR, SLC5A6, AC243687.1, ERCC6L2, BLOC1S5, FUT2, MAP4K2, CNOT6L, IYD, ZNF485, RP11-577H5.5, CAMTA2, PRDM10, KLF12, RP11-315D16.2, GLI2, USP32P1, CLMB,
THOC1, PPT2, BAG5, TRIM7, TSSC2, FAAH, CC2D1B, PRKY, TMEM120B, ARMC7, TIAL1, SMG1P5, TP53, ZNF7, ZNF8, MICOS10-NBL1, ZNF782, ASAP1, CDAN1, CTD-2124B8.2, PYURF, TBX15, PERM1, HSPA2, CPAMD8

Down-regulated or lower (250):
ABCA10 ABCC6P1 ABHD1 AC004057.1 AC009336.19 AC017081.1 AC017081.3 AC090958.5 ACSM2A ACTG1P20 ACYP1 ADGRD1 ADGRL3 ALG1L9P ANKRD20A11P ANKRD44 ANTKMT ARHGEF26 ARID3A ARID3B ARIH2OS ARMC3 ARMH4 ASB16 ATP6V0A4
AXIN2 AZI2 B3GALT4 B3GNT7 BDKRB1 BORCS8-MEF2B C1orf50 C1orf54 C1orf56 CALML4 CATSPER2P1 CATSPERE CCDC170 CCDC66 CCDC69 CEP120 CERT1 CFAP119 CFAP206 CFAP74 CFL1P1 CH17-472G23.4 CH17-64J14.4 CHPT1 CNFN
CPE CRLS1 CTD-2192J16.17 CTU1 CYP1A2 CYP27B1 DAAM1 DDX28 DLX1 DLX2 DMRT1 DMRT2 DNAJC12 DOCK8 DPCD DSC2 DUX4L50 DZIP1L EIF2S2P4 EMBP1 ESR2 EVL EYA1 FAM157A FAM181B
FAM27E3 FAM3C FBXO27 FTH1 FTH1P12 GINS3 GK GLRX2 GLS2 GMNC GOLGA6L22 GOLGA8F GPHRB GPR55 GPRC5D GPRIN3 GPT GRIK4 GUSBP3 H2BC26 HCAR1 HERC3 HLA-DRB1 HSBP1 HTATSF1P2
HTRA4 IGSF1 KBTBD3 KLC1 KLHL6 KLLN LAMB4 LBX2 LDHAP4 LIPG MAGI2 METTL25 MMAB MMD MSANTD2 MSR1 MST1P2 MTHFSD MTRNR2L4 MYH11 MYH15 MYH7B MYLK3 NDUFA2 NDUFC2-KCTD14
NKAPP1 NMUR1 NOL7 NOSTRIN NPHP3-ACAD11 NUDT12 NWD1 OIP5 OPRD1 ORAI3 ORMDL1 PANX1 PARD6G PCBD2 PCDHGB7 PER1 PHYHIPL PID1 PIF1 PKIG PLA2G4E PLEKHN1 PLIN5 PMS2P10 PPAN-P2RY11
PPIL6 PPP2R5E PPP4R4 PRKRA PRORSD1P PTHLH RGS22 RGS9 RHEBL1 RILP RNF11 RNF148 RNF39 RP11-10O17.1 RP11-176H8.1 RP11-192H23.4 RP11-22B23.1 RP11-250H24.2 RP11-455G16.1 RP11-483E23.4 RP11-529K1.3 RP11-619A10.1 RP11-903H12.5 RP13-644M16.5 RP4-657E11.10
RUMY1 RWDD2B S100A1 SCAND2P SCNN1D SERP1 SERPINI1 SERTM2 SH3GL3 SHLD2P1 SLC12A5 SLC15A2 SLC16A10 SLC26A4 SLC31A2 SLC35G1 SLC49A3 SLC7A5P1 SLX1B SMG1P6 SMIM19 SMYD3 SNCG SPIB SRGAP2C
SRGAP3 ST20 STK17B STUM SUGT1P1 SUN3 SUPT3H TAF6L TAL1 TASP1 TBC1D23 TBPL2 TCEA3 TLR1 TMC3 TMEM160 TMEM232 TMEM240 TMEM87B TPTE2P2 TRAPPC5 TRIML2 TRPM3 TSEN34 TSTD3P
TTLL6 TWIST1 TWIST2 UBE2E3 UCK1 ULBP3 UPK3BL1 VHL VN1R1 WASHC2C YBX1P1 ZFTA ZNF383 ZNF41 ZNF444 ZNF487 ZNF626 ZNF66 ZNF738 ZNF761 ZNF788P ZNF8-ERVK3-1 ZNF837 ZNF846 ZPLD1

Study: GSE131881
